# Si-Contol Treated M010817 Sismad7 GSE113472 1

Organism: Homo sapiens
Source: Enrichr library RNAseq Automatic GEO Signatures Human
Set type: genes differentially expressed between conditions of a GEO RNA-seq study

Up-regulated or higher (250):
ABCA5, AC004381.6, ADAM10, AGO4, AJUBA, AMOTL2, ANLN, ANXA2, ANXA5, APBA1, ARID5B, ARL6IP5, ASAP1, ASPM, ATAD2, ATOSA, BCL2L11, BCL7A, BIRC5, BIVM, BRD3, BRD8, BRIP1, BTG2, BUB1,
C4orf46, CA5B, CABLES1, CALD1, CAMKK2, CCN3, CCNA2, CCNB1, CCNB2, CDC20, CDC42, CDC42EP4, CDC45, CDC6, CDCA3, CDCA5, CDKN2C, CELF2, CEMP1, CENPF, CHAF1A, CHAF1B, CILK1, CLSPN, CNN2,
CPSF7, CTNND1, CTSH, DACT1, DCLRE1B, DCP1A, DDB2, DEPDC1B, DHFR, DNMT1, DPYSL2, DTL, DUSP22, DYNLL2, E2F2, E2F3, EFNB2, EIF3A, EIF4EBP2, ELF2, ERBB3, ESPL1, ETS1, EXO1, EZH2,
FAM111B, FANCA, FANCG, FANCI, FAXDC2, FEN1, FLOT1, FOXM1, FOXN3, GAB1, GABRA3, GAS1, GGCX, GIT2, GJC1, GPAT4, GPM6B, GPNMB, GPR19, GREB1, H3-3A, HELLS, HINT3, HJURP, HMGB2,
HMGB3, HMGN2, HNRNPM, HSD17B11, HUNK, ID2, IER5, IRF4, JUN, JUP, KANK2, KCTD18, KIDINS220, KIF11, KIF20A, KIF22, KIFC1, KLF11, KNL1, KNTC1, LAMA4, LAMTOR1, LASP1, LIG1, LMNB1,
LRRFIP2, MAD2L1, MAP4, MAP4K4, MAPKAP1, MBP, MCC, MCM2, MCM3, MCM4, MCM6, MCM7, MEGF10, MKI67, MORF4L1, MSI2, MYBL2, MYH10, MYLIP, NCAPD2, NCAPD3, NCAPG, NCOA2, NCOA7, NDRG2,
NFIA, NFIB, NFYC, NNT, NR1D2, NREP, NSL1, NUSAP1, ORC1, ORMDL3, OTUD7B, P2RX7, PCSK2, PIAS1, PLEKHB2, PLK1, PLK2, PLP1, PLPP1, PLSCR4, PPM1D, PRAME, PRODH, PTMA, RAB7A,
RBBP8, RBFOX2, RBM3, RBPJ, REV3L, RFC5, RHNO1, RIT1, RNF43, RRM1, RRM2, SASH1, SEPHS1, SESN1, SESN3, SH3BP4, SIAH1, SKA2, SLC25A16, SMC4, SNAI2, SNAPC1, SNX18P3, SOX4, SPAG5,
SS18, ST13, STARD13, STIL, STMN1, STON1, SYNM, TACC3, TCF19, TFAP2A, TGFBR2, TGIF2, TGS1, TIMELESS, TJP2, TLE1, TMCC1, TMEM229B, TMT1A, TOP2A, TP53, TP53INP1, TPCN2, TPX2, TRA2A,
TRAK1, TSC22D2, TUBA1A, TUBA1B, TULP3, TXNIP, TYMS, UBE2T, UBE3B, UHRF1, UNG, USP6NL, VAV3, VSIG10, WBP1L, WDFY1, WDHD1, WDR76, WDTC1, ZNF106, ZNF217, ZNF367, ZNF608, ZNRF2, ZWINT

Down-regulated or lower (250):
SGCB, ENTPD7, HIVEP2, DAAM2, PPP1CB, MCL1, STXBP1, ALDH1A3, ITGA1, SCCPDH, CPEB4, SERPINA3, SLC17A5, SLC20A1, NT5E, DCBLD2, NOX4, SHROOM4, KIF3B, NR4A2, MME, TMEM45A, GALNT12, EDEM3, LRP12,
FAM107B, TNFRSF21, LIFR, APOLD1, KYNU, IL24, PPIL1, PPP2R1B, SPCS3, ADAM19, ITGB1, SLC26A2, PHLDA1, UHMK1, FADS1, EGR3, STC1, KCTD20, TNFAIP3, LIMK2, MYEOV, ITGA2, KCNH1, ARHGAP18, HHAT,
CEMIP, PTDSS1, TCTN3, PDP2, WIPI1, MOB1A, TGFBR1, INSIG1, FKTN, POLE3, SNX12, TMEM33, ITGA4, TLCD3A, IL6R, ENDOD1, CD55, VEGFA, ATP6V0D2, NR4A3, SLC16A6, ERO1A, GNS, FAM234B, UBASH3B,
SPRY4, GEM, PDK1, GOLM1, CD109, EGR2, SLAMF7, RGS1, DNER, FABP5, SH2B3, HEATR5A, ST6GAL1, CTSL, NDRG1, CPD, CLDND1, E2F5, SEC24A, AIDA, SRGAP2B, IER3, PEG10, TRNP1, MOCOS,
DUSP5, HK2, HYOU1, C1orf21, AK4, TIMP3, SDE2, TRPM8, SPRY2, SLC7A11, DDAH1, NIPSNAP1, VGF, XIRP1, CSF2RA, MCAM, ATOX1, F11R, ARFGEF3, ELL2, ANTXR1, TMEM263, PDE4D, GLUL, TM4SF19,
ALDH18A1, PLIN2, RCAN1, PLS1, REEP5, PFKFB4, MYPN, SYNJ2, CHST11, POFUT4, TRIB2, ACSL1, ITPR1, DNM3, PPM1L, SCD, TMEM158, LCP1, ABHD2, STRADB, GADL1, CH507-42P11.8, ICAM1, CDKN2B, ANKH,
EGR1, SERINC3, SPRY1, KLHL2, ENO2, BHLHE40, STX3, TGIF1, GPR155, FNDC3A, PPP1R3B, POLR1D, TPI1, CPOX, PAEP, CCSAP, SLC9A7, APTX, CLDN12, LMAN1, P4HA1, TM4SF1, UCN2, ADIPOR1, PTBP3,
ABCA1, STARD4, TMEM245, KIF5C, SLC39A14, ASPH, B4GALT6, HBEGF, TPD52, FARP2, SPARC, PRNP, MCUR1, GLDC, ZNF365, MET, B4GALT5, SLC7A1, LITAF, CLIP1, TM9SF2, RNF182, ACVR2B, ERLEC1, REEP3,
NPC1, CHMP1B, TOP1, AC090094.1, SERPINB8, CCND1, CXCL8, CDC50A, CBFB, PGK1, HIPK3, TMT1B, CHST6, CXADR, RETREG1, CEMIP2, PIK3R5, AFF4, SPRED3, ZNF689, TENT5C, MOSMO, STRIP2, CSGALNACT1, NNMT,
GPRC5A, AVL9, SH3BP5, SLC5A3, SH3RF2, EHBP1, EPHA4, UBE2I, SGMS2, PDLIM5, WARS1, IDS, RDH10, FCRLA, MAP1B, ZFP91, ITGB3, MMP8, OSMR, SLC2A3, GRAP2, ITGA10, ENTHD1, MBTPS2, SERPINB1

Study: GSE113472
